# Fluconazole-10 mg/kg in Corn Oil-Rat-Liver-3d

Organism: Rattus norvegicus
Source: Enrichr library DrugMatrix
Set type: genes differentially expressed in rat or human cells and tissues after a compound
Resource: https://ntp.niehs.nih.gov/drugmatrix/

Up-regulated or higher (293):
Nr0b2 Timm23 Ccdc86 Vps25 Cpb2 Tm9sf2 Tmem147 Olig1 Atp6v1a Insig2 Dusp2 Jagn1 Ubqln1 Rps17 Clu Slco2b1 Rps3a Inmt Plac8 Eif2s2 Pdia5 Gnmt Baat Pdlim1 Hsd17b6
Gabarap Sds Hmgn1 Selenop Cited4 Orm1 Hspa8 Pabir1 Tbca Pemt Kdelr2 Rrp7a F5 Pxmp2 C18h18orf32 Ube2b Gdi2 Slc38a4 Sars1 Arg1 Sec11a Apoa1 Asic3 Cstb Mobp
Polr2i Mrpl18 Cyp2c11 Nudt4 Serping1 B3gnt7 Banf1 Slc40a1 Adam10 Acaa1b Spcs3 Hspa5 Rnf10 Srm Ldhal1 Fkbp11 Sar1b Uso1 Pold4 Prodh1 Atp6v1c1 Ilk Isca2 Gemin6 Eef1b2
Mgmt Comt HSD3B Faap24 Vps33b Gpnmb Dmgdh Psph Nptxr Jtb Hikeshi Ctsl Cycs Spon2 Rpl23 Mrps5 Selenoh Park7 Tgoln2 Tnfrsf9 Cxcl9 Shmt2 Cops9 Ssna1 Creg1
Osgin1 Serpina3m Lsr Ghdc Eif2s1 Alb Herpud1 Pdia4 Akr1d1 Npm1 Tln2 Urah Lage3 Rpl6 Cyp2c6 Hexa Trir Psmd4 Tacr1 Dgat2 Ca8 Serpina3n Uxt Stap2 Dapk1
Klkb1 Trnt1 Apoe Armc10 Ppp1ca Tcp1 Sec22b Cdo1 Isyna1 Lcn2 Scp2 Lcat Ftcd Pacc1 Tmed2 Mal2 Cfi Lamp1 Creld2 Hp Rab11a Cyp2c22 Itih3 Adi1 Pgam1
Eif5 Perp C4bpa Fam32a Atp5f1a Glod5 Myd88 Stat3 Lmbrd1 Nrbp2 Cyp4a8 G0s2 Plau Rab5if Tusc3 A2m Ndufb11 Pon2 Atp5mc3 Spp2 Hsbp1 As3mt Cox7a2l Arl1 Cp
Rbm25l1 Gc Phlda3 Btf3 Itih4 Ang Ak2 Xirp1 Pfkfb1 Kcna2 Pld2 Lamp2 Uox Eif3h Derl1 C13h1orf115 Adtrp Mrps35 Psmb10 Prxl2b Plpp2 Rps11 Pnp Rheb Arhgef7
Nqo1 Fth1 Ndufb5 Agt Cisd1 Rps20 Macrod1 Mgat2 Rpsa Timm8a1 Ndufa5 Enpp2 Nedd8 Hrg Rai14 Fam98a Fbxo9 Aadat Havcr1 Arf4 Ccng1 Rpl18 Mat1a Selenow Osbpl9
Ube2f Prdx4 Commd5 Smim14 Lmcd1 Gnpnat1 Cyp3a9 Dph3 Serpind1 Akap4 Manf Amfr Fetub Bzw1 Yrdc Vps51 Adss2 Mgat3 LOC120101643 Nsa2 Mrpl43 Pgap6 Ostf1 Tmem205 Cdh1
Slc27a2 Ppa1 Bcas2 Fgb Mtch2 Cd302 Rnase4 Icam1 Ndufb7 Atp6v1h Tsku Psmb3 Gda Abcb11 Sult1b1 Ldlr Serpina10 Tpsb2 Wbp1l Capn15 Smad5 Txn1 P4hb Psmd6 Mat2b
Rbis Pon1 Ube2g2 Hspe1 Adra2b Nek6 Arf5 Bri3 Katnbl1 Map2k5 Eif4a1 Cdc45 C9 Cyp3a23-3a1 Sdf2l1 Gbe1 Psma6 Mgst1

Down-regulated or lower (307):
Ahcy, Pgrmc1, Fcna, Ppp1r3c, Abi1, Plaat3, Msmo1, Ca3, Slc25a25, Zfp36, Mif, G6pc1, Fmo1, Abcc2, Fads1, Abat, Sephs2, Ccdc80, Rpl39, Acsl3, Tmem218, Me1, Enpp3, Prph, Ier2,
Hsd3b7, Mdh2, Ugdh, Haao, Fah, Rpl10a, Rps6, Rpl12, Asgr1, Akr7a3, Csrp1, Vkorc1, Cpq, Acss2, Apoc1, Fabp7, Adh1c, Acta2, Fbp1, LOC100125365, Mrps23, Crot, Tle5, RT1-Da, Dusp3,
Apoa2, Mpc1, Bag3, Cd74, Gdf15, Slc7a9, Cyp51, Plpp3, Mvk, Atp5mc1, Sigmar1, Crat, Ca5a, Rpl29, Dhrs3, Gckr, Pmvk, Sparc, C1qc, Cox5a, Rnf128, Ephx2, Fos, Rpl10, Atp5mc2,
Uqcrh, Ifrd1, Acox1, Htra1, Sdhb, Pbld1, Etfb, Pah, Slc25a30, Azgp1, Hnrnpm, Avpr1a, Psmg1, Ldha, Slc22a7, Samm50, Pnrc1, Ppdpf, Ethe1, Abcb6, Rps10, Hadhb, Steap3, Tuba1b, Nr1h4,
C1qb, Apoa5, Stac3, Mpnd, Nipsnap1, Ephx1, Rpl35a, Mst1, Pgk1, Arap1, Alas2, Depp1, Atp5po, Swi5, Selenbp1, Zfp260, Grhpr, Rnf139, Atp5f1c, Ankrd13c, Cbs, Abcc6, Clpx, Cd14, Tmbim6,
Hmgcs1, Emc10, Ptgr1, Lhpp, Tars1, Nfib, Nt5e, Serp1, Papss2, Otc, Cdip1, Gjb1, Cyb5a, Btg2, Lrpprc, Slc22a18, Acox2, Gclm, Dhtkd1, Wbp2, Srd5a1, Acsl1, Rpl32, Phb2, Acadm,
Cxcl12, Acly, Echdc1, Hacd2, Myh9, Gstt3, Eln, Rexo2, H1f0, Tubb4b, Hsd17b2, Hpn, Anpep, UGT1A6, Cox7b, Rdh11, Plk2, Atp1b1, Maob, Znrf1, Ces1e, Hmga2, Srsf5, CES5, Ces1c,
Apcs, Hhex, Retsat, Hoga1, Prodh2, Fads2, Dnase1l3, Psme1, Sc5d, Rbp1, RGD1561181, Rdh5, Lamtor1, Gsta2, Fabp1, Cyp3a18, Cela1, RGD1565157, Vdac2, Clk4, Idi1, Tmem97, Lipc, Popdc2, Tpt1,
Acsl4, Hmgcr, Ndufb10, Dram2, Irf2bpl, Khk, Cth, Rarres2, Kmo, Ugp2, Adipor2, Cavin3, Gstm1, Gsta3, Slc22a1, Klf9, Ei24, Mtarc2, LOC302085, Cyp1a2, Chkb, Slc38a3, Clec4f, Adamts1, Cyp4f6, Lypla1,
Cyp7a1, Gamt, Tsc22d1, Crem, Plg, Cpt1a, Cmbl, Bkgd, Zfp36l1, Csad, Atp5mf, Ndufb8, RGD1564906, Upb1, Prdx1, Hacl1, Aldh3a2, Pgrmc2, Babam2, Klf6, Mrps33, Rps19, Os9, Vegfa, Igfbp3,
Gadd45a, Acat1, Pdia3, Urod, C5l1, Pkdcc, Hadh, Nipsnap3a, Auh, Cops4, Acaa2, Amacr, Lactb2, Tst, Sult2a1, Nrep, Adora3, Nsdhl, Aox1, Smpd1, Pecr, Nme2, C1qa, Alad, Stmp1,
Stmn1, Uqcrc2, Sccpdh, Slc10a1, Galnt11, Rps15, Nlgn2, Erp29, Id2, Tspan12, Atf3, Mvd, Sod1, Slc2a2, Sult1e1, Hao2, Ddc, Cyp2a2, LOC685548, Decr1, Ywhah, Ctsf, Serpina3c, Rida, Fdft1,
Ebp, Ehhadh, Reep6, Pts, Adh4, Cyp2e1
